# LJP006 MCF7 3H-XMD-1150-1.11

Organism: Homo sapiens
Source: Enrichr library LINCS L1000 Chem Pert
Set type: genes differentially expressed after treatment with a drug or compound
Resource: https://clue.io/

Up-regulated or higher (29):
ADD3 ADH1B AGT ALDOC ATP1A2 CAV1 DAB2 EGR1 FBLN5 FGFR3 FN1 FYB1 GLRX IDI1 ITGA6 ME1 NR4A2 PTGS1 PTPRK RGCC RGS1 RGS2 RPS4Y1 SAT1 SEPTIN2
SIK1 SOX9 TENT5A VAMP3

Down-regulated or lower (25):
ARID5B CADM1 CCN2 CCN3 CEACAM5 CEACAM6 CMAHP COCH EPHA3 GATA2 HOXA10 JADE2 NEDD9 NIBAN1 PCP4 POLR1D SNX11 SPP1 SUV39H1 TACSTD2 TCF7L2 TIMM9 TMX4 VAV3 XIST
